# CPC009 A549 24H-BRD-K26304855-10.0

Organism: Homo sapiens
Source: Enrichr library LINCS L1000 Chem Pert
Set type: genes differentially expressed after treatment with a drug or compound
Resource: https://clue.io/

Up-regulated or higher (141):
- RAB11FIP2 (RAB11 family interacting protein 2)
- TM4SF1 (transmembrane 4 L six family member 1)
- KBTBD11 (kelch repeat and BTB domain containing 11)
- LMO4 (LIM domain only 4)
- NPTN (neuroplastin)
- SYNRG (synergin gamma)
- CPSF7 (cleavage and polyadenylation specific factor 7)
- PNOC (prepronociceptin)
- DLEC1 (DLEC1 cilia and flagella associated protein)
- PPP1R7 (protein phosphatase 1 regulatory subunit 7)
- ARHGAP19 (Rho GTPase activating protein 19)
- DOCK6 (dedicator of cytokinesis 6)
- TMEM161A (transmembrane protein 161A)
- IL22RA1 (interleukin 22 receptor subunit alpha 1)
- PRNP (prion protein (Kanno blood group))
- ID4 (inhibitor of DNA binding 4)
- ITGA1 (integrin subunit alpha 1)
- ITGA2B (integrin subunit alpha 2b)
- HNRNPA3 (heterogeneous nuclear ribonucleoprotein A3)
- ARHGAP22 (Rho GTPase activating protein 22)
- ESR1 (estrogen receptor 1)
- WFDC8 (WAP four-disulfide core domain 8)
- WWOX (WW domain containing oxidoreductase)
- MAP2K2 (mitogen-activated protein kinase kinase 2)
- NUDT18 (nudix hydrolase 18)
- PRDM2 (PR/SET domain 2)
- DENND1B (DENN domain containing 1B)
- PRDM4 (PR/SET domain 4)
- NRP1 (neuropilin 1)
- NOS2 (nitric oxide synthase 2)
- EID1 (EP300 interacting inhibitor of differentiation 1)
- PTPN22 (protein tyrosine phosphatase non-receptor type 22)
- HSPG2 (heparan sulfate proteoglycan 2)
- NCR3 (natural cytotoxicity triggering receptor 3)
- NPRL3 (NPR3 like, GATOR1 complex subunit)
- PPFIBP2 (PPFIB scaffold protein 2)
- NEU2 (neuraminidase 2)
- ADAP1 (ArfGAP with dual PH domains 1)
- IGKC (immunoglobulin kappa constant)
- KIF22 (kinesin family member 22)
- ATP2A3 (ATPase sarcoplasmic/endoplasmic reticulum Ca2+ transporting 3)
- TAPBPL (TAP binding protein like)
- KERA (keratocan)
- MAP4K5 (mitogen-activated protein kinase kinase kinase kinase 5)
- NRTN (neurturin)
- FN1 (fibronectin 1)
- GGCX (gamma-glutamyl carboxylase)
- NSUN6 (NOP2/Sun RNA methyltransferase 6)
- LPCAT4 (lysophosphatidylcholine acyltransferase 4)
- PLXNB2 (plexin B2)
- FBXO24 (F-box protein 24)
- QKI (QKI, KH domain containing RNA binding)
- DPT (dermatopontin)
- HAVCR1 (hepatitis A virus cellular receptor 1)
- AAGAB (alpha and gamma adaptin binding protein)
- PTPRJ (protein tyrosine phosphatase receptor type J)
- PRPF18 (pre-mRNA processing factor 18)
- DTNA (dystrobrevin alpha)
- GZMK (granzyme K)
- NBR1 (NBR1 autophagy cargo receptor)
- NR4A3 (nuclear receptor subfamily 4 group A member 3)
- PHC1 (polyhomeotic homolog 1)
- IGF2R (insulin like growth factor 2 receptor)
- KNG1 (kininogen 1)
- KCND3 (potassium voltage-gated channel subfamily D member 3)
- COCH (cochlin)
- OAZ2 (ornithine decarboxylase antizyme 2)
- PDGFRL (platelet derived growth factor receptor like)
- KLK13 (kallikrein related peptidase 13)
- MAPRE3 (microtubule associated protein RP/EB family member 3)
- KCNJ5 (potassium inwardly rectifying channel subfamily J member 5)
- HUNK (hormonally up-regulated Neu-associated kinase)
- RENBP (renin binding protein)
- TOX4 (TOX high mobility group box family member 4)
- TCP10L (t-complex 10 like)
- SOS2 (SOS Ras/Rho guanine nucleotide exchange factor 2)
- SULT1E1 (sulfotransferase family 1E member 1)
- TAOK2 (TAO kinase 2)
- RPAIN (RPA interacting protein)
- MEIS3P1 (Meis homeobox 3 pseudogene 1)
- LY75 (lymphocyte antigen 75)
- ITPR1 (inositol 1,4,5-trisphosphate receptor type 1)
- KDM4A (lysine demethylase 4A)
- ATP6V0A1 (ATPase H+ transporting V0 subunit a1)
- IFI44L (interferon induced protein 44 like)
- TM6SF1 (transmembrane 6 superfamily member 1)
- POU4F3 (POU class 4 homeobox 3)
- SEC63 (SEC63 protein translocation regulator)
- IL16 (interleukin 16)
- NPAS2 (neuronal PAS domain protein 2)
- UCP3 (uncoupling protein 3)
- ITCH (itchy E3 ubiquitin protein ligase)
- HUS1 (HUS1 checkpoint clamp component)
- MPP3 (MAGUK p55 scaffold protein 3)
- TCF12 (transcription factor 12)
- HSPA1L (heat shock protein family A (Hsp70) member 1 like)
- PTMA (prothymosin alpha)
- NR4A2 (nuclear receptor subfamily 4 group A member 2)
- P2RY2 (purinergic receptor P2Y2)
- LMX1B (LIM homeobox transcription factor 1 beta)
- LOX (lysyl oxidase)
- HTR5A (5-hydroxytryptamine receptor 5A)
- IGFALS (insulin like growth factor binding protein acid labile subunit)
- MTMR7 (myotubularin related protein 7)
- MT1G (metallothionein 1G)
- NRSN2 (neurensin 2)
- NIPSNAP1 (nipsnap homolog 1)
- BCKDHB (branched chain keto acid dehydrogenase E1 subunit beta)
- ADCY9 (adenylate cyclase 9)
- SNRPD3 (small nuclear ribonucleoprotein D3 polypeptide)
- TCF3 (transcription factor 3)
- NRXN2 (neurexin 2)
- NUSAP1 (nucleolar and spindle associated protein 1)
- IL17RC (interleukin 17 receptor C)
- LILRB3 (leukocyte immunoglobulin like receptor B3)
- ITGA10 (integrin subunit alpha 10)
- TMEM165 (transmembrane protein 165)
- PRKCI (protein kinase C iota)
- PDE4DIP (phosphodiesterase 4D interacting protein)
- KRIT1 (KRIT1 ankyrin repeat containing)
- PCMT1 (protein-L-isoaspartate (D-aspartate) O-methyltransferase)
- DBP (D-box binding PAR bZIP transcription factor)
- NR0B1 (nuclear receptor subfamily 0 group B member 1)
- ARHGAP33 (Rho GTPase activating protein 33)
- JUN (Jun proto-oncogene, AP-1 transcription factor subunit)
- KCNK15 (potassium two pore domain channel subfamily K member 15)
- UTP14A (UTP14A small subunit processome component)
- HMOX1 (heme oxygenase 1)
- IGHD (immunoglobulin heavy constant delta)
- ULK2 (unc-51 like autophagy activating kinase 2)
- CLCNKB (chloride voltage-gated channel Kb)
- LOC100508797
- RETSAT (retinol saturase)
- CCL17 (C-C motif chemokine ligand 17)
- XK (X-linked Kx blood group antigen, Kell and VPS13A binding protein)
- PPIA (peptidylprolyl isomerase A)
- ST8SIA3 (ST8 alpha-N-acetyl-neuraminide alpha-2,8-sialyltransferase 3)
- FAM234B (family with sequence similarity 234 member B)
- PREPL (prolyl endopeptidase like)
- NOX4 (NADPH oxidase 4)
- CHD8 (chromodomain helicase DNA binding protein 8)

Down-regulated or lower (104):
- ADH5 (alcohol dehydrogenase 5 (class III), chi polypeptide)
- CASP3 (caspase 3)
- BRCA2 (BRCA2 DNA repair associated)
- CORO1A (coronin 1A)
- CENPI (centromere protein I)
- ZNF586 (zinc finger protein 586)
- IL4R (interleukin 4 receptor)
- JMJD6 (jumonji domain containing 6, arginine demethylase and lysine hydroxylase)
- PSMD2 (proteasome 26S subunit ubiquitin receptor, non-ATPase 2)
- B3GALT1 (beta-1,3-galactosyltransferase 1)
- TNFRSF4 (TNF receptor superfamily member 4)
- FKBP4 (FKBP prolyl isomerase 4)
- ARHGAP25 (Rho GTPase activating protein 25)
- CDV3 (CDV3 homolog)
- APBB2 (amyloid beta precursor protein binding family B member 2)
- AMPD3 (adenosine monophosphate deaminase 3)
- MELK (maternal embryonic leucine zipper kinase)
- PROS1 (protein S)
- RFX5 (regulatory factor X5)
- CHD3 (chromodomain helicase DNA binding protein 3)
- GATA3 (GATA binding protein 3)
- DAXX (death domain associated protein)
- SKIC2 (SKI2 subunit of superkiller complex)
- ESS2 (ess-2 spliceosome associated protein)
- LAGE3 (L antigen family member 3)
- DFFA (DNA fragmentation factor subunit alpha)
- AP5S1 (adaptor related protein complex 5 subunit sigma 1)
- COPZ2 (coat protein complex I subunit zeta 2)
- DIAPH1 (diaphanous related formin 1)
- DCP1A (decapping mRNA 1A)
- CD86 (CD86 molecule)
- FGFR2 (fibroblast growth factor receptor 2)
- CCDC33 (coiled-coil domain containing 33)
- AUP1 (AUP1 lipid droplet regulating VLDL assembly factor)
- CLEC1B (C-type lectin domain family 1 member B)
- BTC (betacellulin)
- EEF1D (eukaryotic translation elongation factor 1 delta)
- ANKRD55 (ankyrin repeat domain 55)
- EHD1 (EH domain containing 1)
- CENPC (centromere protein C)
- SFN (stratifin)
- CCL5 (C-C motif chemokine ligand 5)
- PGM1 (phosphoglucomutase 1)
- ADCY1 (adenylate cyclase 1)
- USP14 (ubiquitin specific peptidase 14)
- ACO2 (aconitase 2)
- DHRS9 (dehydrogenase/reductase 9)
- GABRA4 (gamma-aminobutyric acid type A receptor subunit alpha4)
- CAPRIN1 (cell cycle associated protein 1)
- HIKESHI (heat shock protein nuclear import factor hikeshi)
- DDX19A (DEAD-box helicase 19A)
- BABAM2 (BRISC and BRCA1 A complex member 2)
- HAND2 (heart and neural crest derivatives expressed 2)
- ALDH6A1 (aldehyde dehydrogenase 6 family member A1)
- ACAA1 (acetyl-CoA acyltransferase 1)
- DEGS1 (delta 4-desaturase, sphingolipid 1)
- BTG3 (BTG anti-proliferation factor 3)
- TBP (TATA-box binding protein)
- ASGR2 (asialoglycoprotein receptor 2)
- GFI1B (growth factor independent 1B transcriptional repressor)
- DSG2 (desmoglein 2)
- CHI3L1 (chitinase 3 like 1)
- CALML5 (calmodulin like 5)
- RAC2 (Rac family small GTPase 2)
- ACTB (actin beta)
- ADD1 (adducin 1)
- ASH1L (ASH1 like histone lysine methyltransferase)
- ESRRA (estrogen related receptor alpha)
- GGCX (gamma-glutamyl carboxylase)
- STAMBP (STAM binding protein)
- AGK (acylglycerol kinase)
- NR1H2 (nuclear receptor subfamily 1 group H member 2)
- CREB1 (cAMP responsive element binding protein 1)
- IARS2 (isoleucyl-tRNA synthetase 2, mitochondrial)
- ALDOA (aldolase, fructose-bisphosphate A)
- JADE2 (jade family PHD finger 2)
- CHL1 (cell adhesion molecule L1 like)
- CCL19 (C-C motif chemokine ligand 19)
- OXCT1 (3-oxoacid CoA-transferase 1)
- CHIC2 (cysteine rich hydrophobic domain 2)
- GRB10 (growth factor receptor bound protein 10)
- SMIM8 (small integral membrane protein 8)
- ATXN7L1 (ataxin 7 like 1)
- ANKRA2 (ankyrin repeat family A member 2)
- STAT5B (signal transducer and activator of transcription 5B)
- CDHR1 (cadherin related family member 1)
- CCDC40 (coiled-coil domain 40 molecular ruler complex subunit)
- ESRP2 (epithelial splicing regulatory protein 2)
- PTK2B (protein tyrosine kinase 2 beta)
- CRB1 (crumbs cell polarity complex component 1)
- GFER (growth factor, augmenter of liver regeneration)
- EML3 (EMAP like 3)
- DNAJC4 (DnaJ heat shock protein family (Hsp40) member C4)
- HGFAC (HGF activator)
- TMEM258 (transmembrane protein 258)
- SOX11 (SRY-box transcription factor 11)
- NGRN (neugrin, neurite outgrowth associated)
- RAB27A (RAB27A, member RAS oncogene family)
- APEH (acylaminoacyl-peptide hydrolase)
- AP3S2 (adaptor related protein complex 3 subunit sigma 2)
- GNA11 (G protein subunit alpha 11)
- ATP6V1D (ATPase H+ transporting V1 subunit D)
- ATP2C1 (ATPase secretory pathway Ca2+ transporting 1)
- GAD1 (glutamate decarboxylase 1)
